Organism: Homo sapiens
Source: Enrichr library LINCS L1000 Chem Pert
Set type: genes differentially expressed after treatment with a drug or compound
Resource: https://clue.io/

Up-regulated or higher (69):
- AIF1 (allograft inflammatory factor 1)
- AKR1C1 (aldo-keto reductase family 1 member C1)
- AKR1C2 (aldo-keto reductase family 1 member C2)
- ALDH1A3 (aldehyde dehydrogenase 1 family member A3)
- AXL (AXL receptor tyrosine kinase)
- BCL11A (BCL11 transcription factor A)
- C1QTNF3 (C1q and TNF related 3)
- CARMIL1 (capping protein regulator and myosin 1 linker 1)
- CAV2 (caveolin 2)
- CD47 (CD47 molecule)
- CDH19 (cadherin 19)
- CETN2 (centrin 2)
- COL11A1 (collagen type XI alpha 1 chain)
- COL18A1 (collagen type XVIII alpha 1 chain)
- CXCL5 (C-X-C motif chemokine ligand 5)
- CYP4F3 (cytochrome P450 family 4 subfamily F member 3)
- DNAJC12 (DnaJ heat shock protein family (Hsp40) member C12)
- DRC9 (dynein regulatory complex subunit 9)
- EID1 (EP300 interacting inhibitor of differentiation 1)
- EREG (epiregulin)
- FABP4 (fatty acid binding protein 4)
- FLNA (filamin A)
- FOSB (FosB proto-oncogene, AP-1 transcription factor subunit)
- FXYD2 (FXYD domain containing ion transport regulator 2)
- GLG1 (golgi glycoprotein 1)
- HP (haptoglobin)
- HSPG2 (heparan sulfate proteoglycan 2)
- HTATIP2 (HIV-1 Tat interactive protein 2)
- IDH2 (isocitrate dehydrogenase (NADP(+)) 2)
- IFITM3 (interferon induced transmembrane protein 3)
- KCNJ15 (potassium inwardly rectifying channel subfamily J member 15)
- LAGE3 (L antigen family member 3)
- LAMC1 (laminin subunit gamma 1)
- LAMP2 (lysosome associated membrane protein 2)
- LGMN (legumain)
- LOXL2 (lysyl oxidase like 2)
- LTA4H (leukotriene A4 hydrolase)
- LTB (lymphotoxin beta)
- ME1 (malic enzyme 1)
- MMP9 (matrix metallopeptidase 9)
- MOCOS (molybdenum cofactor sulfurase)
- MPP1 (MAGUK p55 scaffold protein 1)
- MSRB1 (methionine sulfoxide reductase B1)
- MYO6 (myosin VI)
- NTS (neurotensin)
- PAK1 (p21 (RAC1) activated kinase 1)
- PAPSS1 (3'-phosphoadenosine 5'-phosphosulfate synthase 1)
- PLEKHB1 (pleckstrin homology domain containing B1)
- PLPP2 (phospholipid phosphatase 2)
- PRAME (PRAME nuclear receptor transcriptional regulator)
- PRCP (prolylcarboxypeptidase)
- PSMB9 (proteasome 20S subunit beta 9)
- RABAC1 (Rab acceptor 1)
- RUBCNL (rubicon like autophagy enhancer)
- SERPINB1 (serpin family B member 1)
- SERPING1 (serpin family G member 1)
- SHTN1 (shootin 1)
- SLC12A2 (solute carrier family 12 member 2)
- SLC25A14 (solute carrier family 25 member 14)
- SLC26A2 (solute carrier family 26 member 2)
- SRPX (sushi repeat containing protein X-linked)
- SSR4 (signal sequence receptor subunit 4)
- TPM2 (tropomyosin 2)
- TXNL4B (thioredoxin like 4B)
- UGP2 (UDP-glucose pyrophosphorylase 2)
- UPK1B (uroplakin 1B)
- VAMP7 (vesicle associated membrane protein 7)
- WFDC2 (WAP four-disulfide core domain 2)
- ZNF91 (zinc finger protein 91)

Down-regulated or lower (85):
ADO, BHLHE41, ZNF217, NRIP1, CDC42EP4, SCGB2A2, ABL1, ENC1, TFAP2A, CCNG2, PIK3R3, CDKN1B, AHNAK, AURKA, FEM1B, EIF5, RAD21, SYNE3, CADM1, TXLNA, CPE, DNAJB1, IER3, NFKBIA, KHDC4,
ID2, ZNF22, KRT19, HSPA6, GATA2, SLC30A1, CDC25A, HERPUD1, TLE1, RCOR1, IER5, RYBP, DUSP5, WT1, SSBP2, PEG10, MCL1, MKNK2, TIPARP, USP1, DLC1, NUP98, IGFBP5, DUSP1, ID4,
CRIP1, LAMP5, DYRK1A, DUSP7, MAT2A, AHR, NET1, TM4SF1, HSPB8, CLDN4, TUFT1, ID3, SUV39H1, MYC, TBX3, NUP62, HEG1, KAZN, HES1, BMP2, TBP, OPN3, APOLD1, ZMIZ1, VCAN,
WEE1, SMAD7, CDCA4, RHOV, ID1, KLF4, YKT6, SLC5A3, FOXJ3, ZFP36L2

Gene list: LJP006 SKBR3 3H-BMS-387032-10
